Organism: Mus musculus
Source: Enrichr library RNAseq Automatic GEO Signatures Mouse
Set type: genes differentially expressed between conditions of a GEO RNA-seq study

Up-regulated or higher (250):
Mmp3, Runx1t1, Sdf2l1, St6gal2, Amy1, Pcdhb7, Cpxm1, Gm7582, C1ra, Fam13a, Dapk1, Slc43a1, App, Slc7a10, N4bp1, Ptpro, Col6a4, Ly6e, Gbp10, Garem2, Atp1b1, Cntn1, Dnah7b, Nrbp2, Gli3,
Gbp2, Pcdhb16, Cbr1, Nherf1, Slc45a4, Kalrn, Podnl1, Slc9a9, Gm7347, Bmerb1, Cnr1, Tk1, Angptl1, Igf2bp2, Col6a5, Zmynd8, Arsj, Tec, Dkk3, Slc10a6, Gm7609, Gbp3, Ces1g, Slc43a3, Crabp1,
Hrh2, Tgfbi, Orm2, Efhd1, Arhgap28, Col6a6, Gabrp, P2ry14, Xpr1, Bbox1, Igkc, Col26a1, BC049715, Plppr3, Ifi211, Armh1, Oas1a, Foxp2, Aebp1, Hpse2, Gbp8, Slc15a5, Gm14137, Mrc2, Myo18a,
Ms4a1, C1s1, Klhl1, Prmt2ip, Enpp3, Arvcf, Ikzf3, Slc27a6, Jak3, Gvin2, Prdm16, Gprin3, Adam28, Gvin-ps4, Elmo2, Srgap3, Nid2, Herc6, Adamdec1, Cxcl16, Trim30a, Pla2r1, Agpat5, Ninl, Adck5,
Megf6, Gm43302, Mc5r, Frmd6, Evi2a, Htra3, Akr1c14, Akap12, Tmem26, Cxcl5, Cx3cl1, Gm28438, Rad51b, Fam43a, Cxcl9, Sh2d4a, Rnf144b, Ifi47, Catsperg1, Ptn, Ifi204, Scrn1, Gm12340, Rarres2, Serpina3k,
Rassf2, Ifi44, Rtraf-ps, Adgrb2, Irf7, Olr1, Prelp, Sned1, P2rx6, Gm6123, Dclk2, Gvin-ps2, Gbp11, C1rl, Mdfic, Adra2b, Adar, Gfra1, Aplp2, Adamtsl3, P3h2, Sp100, Siglecf, Cdc42ep3, Dclk1,
Or9a7, Zfp87, Ces1d, Ptgdr2, Zfp235, Msc, Nsg1, Tln2, Negr1, Pold1, Anks3, Lama1, Gvin1, Kcnd1, Gm20441, Fbln1, Iigp1c, Mast4, Glipr2, Ighv1-81, Itga8, Cobl, Cybb, Nckap5, Slco1a4,
Irf8, Ripor3, Sipa1l1, Tgtp2, Dhrs3, Ctsb, Gadd45a, Gfpt2, Ptges, Pitx1, Oasl2, Mc2r, Afmid, Kctd7, Angpt2, Nemp1, Gpat2, Gpm6b, Igfbp5, Zfp112, Mndal, Igkv1-135, Ifi203, Eml6, Hunk,
Kbtbd11, Letm2, Etv1, Bmf, Atp12a, Gm12247, Oas1g, Gja5, Clmn, Plscr2, Ip6k3, Sorl1, Thbs1, Phf11d, Ampd3, Iigp1, Tmem45a, Tmem100, Gm8730, Spry3, Zfp748, Plxdc1, Plac8, Sema6d, Pxylp1,
Kdm6a, Thsd4, Txnip, Cercam, Gm3739, Paqr5, Ror1, Pcdhb9, Xdh, Ism1, C3, Irf9, Il12rb1, Amot, Csprs, Maob, Gm2832, Slamf8, Gm13167, Calcrl, Il1rapl1, Ift172, Tbxa2r, Dpp4, Lrp2

Down-regulated or lower (250):
2900026A02Rik, 4930523C07Rik, 9930111J21Rik1, Acta2, Actg2, Adam1b, Adamts18, Adgrl4, Afap1l1, Agtr1a, Aldh1a1, Angpt4, Ap3m1-ps, Apold1, Arhgef16, Atp1a2, Atp1b2, Atp6v0e2, Atp9a, AU021092, B3galt2, Bmp3, Bmp8a, Cap2, Casq2,
Cbr1b, Ccdc3, Cd200r1, Cd300lg, Cd9, Cd96, Cdh18, Ceacam15, Cend1, Ciapin1, Clca3a1, Clstn3, Cnn1, Col19a1, Col25a1, Col4a5, Coro1c, Cpt1a, Cpxm2, Crhr2, Crip1, Crispld2, Crtac1, Cspg4, Ctla2b,
Cystm1, Dgkb, Dnah6, Dynlt1a, Dysf, Egfl7, Eif1ad6, Eln, Emilin3, Endod1, Epha8, Ephx3, Esam, Etnk2, Eva1b, F2r, Fads2, Fam177a, Fam177a2, Fam20c, Fhl5, Filip1, Fry, Fstl3, Gabra4,
Gabrb3, Galnt18, Galnt3, Garin3, Gcnt2, Gdpd1, Gja4, Gjb3, Gm12346, Gm12892, Gm21974, Gm28035, Gm8818, Gpihbp1, Gpr20, Gucy1a1, Gucy1b1, H2ac6, Hey2, Higd1b, Hr, Hspb7, Hspb8, Icam5, Id1,
Id2, Ier2, Ifi203-ps, Imp3, Igfbp2, Igsf9, Inpp4b, Itga7, Itgb4, Itgb8, Jph2, Kank1, Kcnab1, Kcnh2, Kcnj15, Kcnk13, Kcnk2, Kcnk5, Kcnmb1, Kcnmb2, Kdf1, Kif21a, Klhl30, Lama2, Lamc3,
Ldb3, Lgi1, Lmna, Lmod1, Lrrc3b, Lrrc8c, Lum, Lypd8l, Map3k7cl, Map7d2, Matn2, Mefv, Mgll, Mmrn2, mt-Nd3, Mustn1, Myh11, Myocd, Myom1, Nap1l2, Nfkbiz, Nmnat2, Nnt, Notum, Npy1r,
Nr4a1, Or51e2, P2rx1, Pcdh12, Pcdh20, Pcdh7, Pcdhac2, Pcdhga10, Pcsk1, Pde1b, Pde4b, Pdlim3, Penk, Perp, Pgm2l1, Pla2g5, Plcb4, Plekha7, Plin4, Pln, Plvap, Postn, Ppip5k1, Ppp1r14a, Ppy,
Prokr1, Prr5, Ptgis, Ptgs1, Ptprb, Pygm, Rab27b, Rad54b, Rasd1, Rasl12, Rbpms2, Reep1, Rgs5, Rgs6, Rgs7bp, Rhoj, Cck, Robo2, Robo4, Rprm, Rspo4, Ryr2, S100a4, Scn4b, Sectm1a,
Serinc2, Serpina3h, Serpina3i, Serpini1, Sfrp5, Sgca, Spp1, Sh3bgr, Slc38a11, Slc52a3, Slc66a3, Smarce1-ps1, Smoc2, Sox10, Sp6, Sp7, Stac, Syngr3, Synpo2, Syt5, Sytl1, Tafa5, Tagln, Tbc1d1, Tbx2,
Tbx3, Tecrl, Teddm1b, Tent5b, Tesc, Tex11, Tg, Tie1, Timp1, Tmem196, Tmem200a, Tmem25, Tmem35a, Tnn, Tpm2, Trarg1, Trpv4, Tspan15, Txlnb, Unc5b, Upp1, Wif1, Wscd2, Xirp1, Zcchc12

Gene list: Bone Marrow Peri-Vascular Stromal GSE89811 3
Study: GSE89811
